Organism: Homo sapiens
Source: CM4AI KOLF21J CRISPRi Gene Perturbation Atlas, Harmonizome

Up-regulated genes (240):
ABLIM3, ACSBG2, ACSL5, ADAM12, ADAM2, ADCY4, ANGPTL8, ANO4, AOC3, APOA5, ARMH2, ARR3, ASB7, ATG3, ATOH8, ATP10B, BEND3, BICDL1, BRD4, BSX, BTG4, BTN3A3, C11orf16, C13orf46, C17orf78,
C19orf67, C1orf141, CABP4, CACNG1, CAPN15, CAPSL, CASP4, CCDC152, CCDC198, CCL25, CD300LF, CD79A, CD93, CEP112, CFAP65, CGA, CIMAP1D, CITED1, CLCA1, CLCNKB, CLDN14, CLEC18B, CLIC3, CLRN3, CNGB1,
COLEC10, CRYBB2, CRYGN, CTXN2, CTXND2, CXCL1, CYP17A1, CYP26C1, CYP2F1, DAW1, DCST1, DGAT2L6, DRC7, DRD5, DYNC2H1, DYTN, EFCAB9, EGFL7, EIF2AK4, EIF2S3B, ELL2, F2, FAM111A, FBXO43, FCN3,
FIMP1, FLII, FMO3, GABRG1, GFI1B, GGACT, GJD3, GNAT3, GNG5B, GNG8, GOLGA8O, GPR132, GPR149, GPR151, GRIN3B, GRK3, H2BK1, HES7, HGS, HIGD1C, HLTF, HOXA10, HPGDS, HSD3B2, HSH2D,
IFNL1, IL2RA, IL40, IL6, INCA1, ISL1, KCNA1, KCNJ8, KCNJ9, KLK3, KRT15, KRT80, LACTBL1, LAMTOR3, LGALS12, LGSN, LRRC24, LRRC57, LTBP2, LYNX1, MAJIN, MB, MCAM, METTL6, MIMS2,
MINAR2, MMP10, MS4A18, MSANTD2, MSLN, MT1A, MTFR1, MYBPHL, MYH7B, MYLK2, NACA2, NAGK, NBR1, NCF1, NDUFB3, NEK4, NEU4, NHERF4, NIPAL4, NKPD1, NKX6-1, NOTCH2NLB, NPM2, NRP2, NUTM2F,
NXPE4, NYAP2, OLFM4, OR2AG1, OR8D4, OR8H1, OR9H1, OSGIN1, PCDH17, PCDHGB3, PCDHGB5, PDILT, PGBDF, PGLYRP2, PLAAT4, PLEKHG6, PLEKHS1, PRB3, PRR15L, PRR29, PRR35, PRR4, PRXL2A, PSKH2, PTPRH,
PUDP, RANBP3L, RBP4, RFX1, RHOJ, RLBP1, RNF224, RSPO1, RTN4RL1, SCRT1, SEL1L, SEL1L2, SERTM2, SGSH, SH2D7, SHE, SKOR2, SLC12A3, SLC18B1, SLC39A5, SLC51B, SLC9A2, SLCO1C1, SMIM31, SMIM45,
SORT1, SPATA31C2, SPATA31H1, SPMIP10, SQOR, ST6GALNAC2, ST6GALNAC3, SYMPK, SYN3, SYNRG, TAMALIN, TBC1D10C, TCF21, TDRD10, TEX53, TFAP2E, TM4SF19, TMC3, TMEM40, TMEM45B, TMPRSS15, TNFAIP1, TTC16, UBL7, UGT2B17,
UPK3B, UQCRC1, WNT4, WNT7B, XKRX, YJU2, ZNF236, ZNF366, ZNF37A, ZNF397, ZNF436, ZNF571, ZNF575, ZNF626, ZNF705D

Silenced gene: EMX1
